Organism: Mus musculus
Source: Enrichr library HDSigDB Mouse 2021
Set type: gene signatures collected for Huntington's disease research
Resource: https://www.hdinhd.org/

Genes (325):
Abhd5, Acbd4, Acrbp, Actn2, Actr3b, Adamts2, Adcy1, Adora2a, Amn, Ankrd63, Apba3, Arc, Areg, Arhgdib, Arpp21, Arrdc4, Asb11, Asb2, Asns, Asrgl1, Atf5, Atg16l1, Atox1, Avpi1, B3galt1,
B3gnt2, Baiap2, Bcl11b, Best2, Bloc1s2, Bnip2, Brinp3, C1qtnf12, Cacng1, Camk1d, Camkv, Card19, Carhsp1, Casq2, Ccdc107, Ccdc88c, Ccnjl, Cd302, Cdc25c, Cdh13, Cdpf1, Cenpp, Cenpw, Chaf1b, Chchd10,
Chrm1, Clu, Cnn2, Col9a3, Cops9, Crabp1, Cracdl, Crlf1, Ctdsp2, Cxcl14, Dach1, Dbndd2, Dbp, Dclk3, Dclre1a, Ddias, Ddx54, Ddx60, Deptor, Dera, Dgat2, Dhrs7b, Diaph2, Dmkn, Dnph1,
Drd1, Dusp14, Eef1d, Eftud2, Egr3, Emid1, Eno3, Enpp3, Entpd3, Entpd4, Exoc6, Exosc6, Eya1, Fam110d, Fam20a, Fam241a, Fblim1, Fbxo32, Fhdc1, Fhit, Filip1, Frem2, Fstl1, Gabrd, Galm,
Galnt18, Galt, Gas5, Gas6, Gas7, Gda, Gmpr, Gnal, Gnb4, Gne, Gng13, Gng5, Gng7, Gosr1, Gpat3, Gpr26, Gpr6, Gpx1, Grb7, Grem2, Grhpr, Gsap, Hddc2, Hebp1, Hint2,
Hip1r, Hrh1, Hs3st5, Hspe1-rs1, Htr1b, Icam5, Ido1, Igf2bp3, Immp2l, Impa2, Inf2, Insyn2a, Itgal, Itpka, Kcna1, Kcna4, Kcnip2, Kiz, Klf9, Klhdc4, Klhl15, Krt39, Lama2, Lamp5, Lcmt2,
Lefty2, Lemd1, Lgi2, Lhx9, Lin7b, Lpl, Lratd2, Lrp10, Lrrc27, Lrrc73, Lst1, Lurap1, Map1s, Map4k1, Mbnl2, Mcub, Med9, Meig1, Mettl22, Mfap3l, Mgst1, Mical1, Mideas, Mmp17, Mocs3,
Mok, Mrps16, Mrps7, Msrb1, Mxd3, Mxra8, Myh8, Myo5b, Nans, Ncmap, Ndufb10, Ndufb4, Ndufb9, Nebl, Nectin3, Nenf, Neto1, Nexn, Ngef, Ninj1, Nip7, Npas2, Npepl1, Npff, Nrgn,
Nrros, Nrtn, Nsmce1, Nt5e, Nubp2, Nudt19, Nudt6, Nudt8, Osbpl3, Otud1, P2rx2, Pantr1, Pars2, Pcdh18, Pcp4l1, Pde10a, Pdgfc, Pgam2, Pi4k2b, Pin1rt1, Pink1, Pinx1, Pkig, Plcd3, Plekhg2,
Plk2, Plxnd1, Polr1e, Pomgnt1, Ppp1r12c, Ppp1r14a, Ppp1r1b, Prkca, Prmt8, Prokr1, Proser2, Psmc3ip, Ptk2b, Pycr2, Rab3c, Rad18, Ramp1, Rasal1, Rasgrf1, Rasgrp1, Rasgrp2, Rasl11b, Rbm43, Rcn1, Reep5,
Relch, Reln, Rgs6, Rgs7bp, Rin1, Rpl37a, Rprml, Rtn4rl1, Rxrg, S100a10, Selenom, Sephs2, Sergef, Serpine2, Sh3bp4, Shmt1, Siva1, Slc24a3, Slc25a15, Slc25a29, Smad3, Smpdl3b, Snhg6, Spsb3, Srm,
Ssx2ip, St7l, Stard10, Stk26, Stk38l, Ston1, Strip2, Sult2b1, Syndig1l, Synm, Synpr, Syt10, Tab1, Taf5l, Tarbp2, Tbc1d2b, Tcfl5, Tesc, Tgfa, Thap7, Thbs3, Thy1, Tle1, Tmem158, Tmem19,
Tmem231, Tmem268, Tmem269, Tnip1, Tomm22, Tomm7, Tor2a, Tox2, Trim37, Trub2, Tsen54, Tspan9, Tti2, Tuba4a, Tuft1, Ubox5, Uspl1, Vldlr, Wdr73, Wnt2, Zfp3, Zfpm1, Zfyve28, Zscan2, Zswim7

Gene list: Genes Down-Regulated In Expression In Ctip2 Null Vs WT Mouse Striatum GSE9330
Study: GSE9330
